Set: MCSF-HS578T
Species: Homo sapiens
Database: Enrichr library LINCS L1000 Ligand Perturbations
Set type: genes differentially expressed after treatment with a ligand
Resource: https://clue.io/

Up-regulated or higher (175):
ADAMDEC1 ADAMTS1 ADI1 ADIRF AGPS AKR1C3 ALCAM ANKRD10 ANKRD46 ARFGEF1 ASAH1 ATP1B1 ATP2A3 BBX BCL2L1 BSG BTBD2 C1QA CA2 CAMK2N1 CCL5 CCNB2 CCT2 CD40 CD48
CD52 CEP57 CHN2 CHST15 CLCA1 CLIC2 COL4A2 COPA CORO1C CPB1 CPOX CRIP1 CSTA CTSZ CXCL9 CYCS DAB2 DAPK1 DDX3Y DEGS1 DFFB DHCR24 DLD DLK1 DNAJA3
DOCK4 EFHD1 ENO1 ENO2 ENPP2 EPB41L2 EPHX1 FADS3 FBXO21 FCHSD2 FGF13 FGFR1 FPGS FZD6 FZD7 G3BP2 GAB2 GATA6 GLI2 GLS GNAQ GNPTAB GP2 GSE1 GSTA1
GYPC H1-2 HIC2 HLA-DQA1 HPGD HSPA2 HSPA8 HSPH1 IGFBP5 IL32 INSIG1 IQGAP1 ITM2C ITPR1 KCNJ2 KRAS KRT14 LAMA3 LAMP3 LAPTM5 LBH LY96 MAGI2 MAOB MAPK1
MKNK1 MLLT11 MTSS1 NCF2 NCK2 NEB NLRP2 NMU NPTX2 NQO1 NRP1 NTRK2 NUDT4 NVL OAZ1 OBI1 P3H2 PAPSS2 PDE2A PDGFRA PEG10 PIK3CA PLA2G4A PLA2G7 PLCL2
PPFIA1 PPP2R5E PRKCQ PRPF40A PTGER4 PTPRN2 PTPRZ1 RAB33A RAD21 RAP2A RASSF2 RBM38 RGCC RNASE4 RUNX3 S100A7 SATB2 SCGB1D2 SCGB2A1 SEC62 SERINC5 SERPINA5 SGCE SGK1 SLC1A1
SLC38A1 SLC39A8 SLC6A8 SOCS1 SPEN SQLE SRGN STAR SUV39H1 TACC1 TBC1D2B TCEAL9 TCF21 TFPI2 TLK2 TMSB15A TRIB1 TSPAN12 TSPAN6 VAPB WFDC1 WWP1 ZHX2 ZMIZ1 ZNF395

Down-regulated or lower (161):
AZGP1, TBC1D16, CXCL14, CALM1, CXCL1, FOLR1, XAF1, KIAA0753, MELK, PDIA6, SNHG32, MEOX1, ADAM8, ETV5, CALD1, ASS1, INHBA, CYTL1, SPATS2L, BAG1, SFN, GOLM1, BEX1, TM4SF4, PLTP,
NHP2, NMT1, ABAT, SMC1A, TSPAN7, C1QTNF3, OLFML2B, BTG3, CEBPD, ALDH7A1, PLAT, CCN1, FGB, EPYC, ARG1, TNC, SPRY2, POSTN, RPS14P3, CADPS2, FBLN2, LTF, SELL, MGP, IFI6,
RPL27A, PDLIM1, SLPI, TXNL4A, GAS1, GPX3, DDAH1, TYRP1, ACAA1, ITGB1BP1, MCUR1, MS4A3, LOC100499177, FUS, GRWD1, INHBB, GADD45B, RPN2, NAMPT, AREG, GNAS, CTSG, RNF167, CRISPLD2, COL5A1,
DPT, OLFML3, CXCL8, TSPAN3, EGR1, PLS3, HNRNPH1, ZNF415, ANXA1, FKBP10, MX2, CHGB, SPINK1, XIST, SERPING1, SRPX, DCPS, OAS1, NEAT1, SPRY1, ASPN, ARAP2, TFAP2A, PLK2, CFD,
UBQLN2, G0S2, SLC6A14, S100P, CXCL3, PTN, SORBS1, ATF5, RAMP1, PPIC, IPCEF1, GRIA2, FBXO11, IFRD1, TCN1, RGL2, MAFB, RRAGD, ACSL1, NFIB, CYP4F3, LYST, ACOT9, AHNAK2, GPX7,
HOMER1, MXRA5, LGALS3BP, MFAP5, LGR5, MSL1, RGS5, IGFBP3, LIPG, HIGD1A, PCNA, AZU1, RPS11, UQCRQ, PLSCR1, FOSL1, HSPG2, LAMB1, CLK4, AGT, SERPINF1, CFB, IFI44L, SRSF6, STOM,
RCAN1, COL5A2, RPL38, ELK3, IFRD2, FN1, B4GALT1, ACKR3, LUC7L, CDA, FABP4
